Gene list: BRD-K79322550
Species: Homo sapiens
Database: Harmonizome dataset LINCS L1000 CMAP Chemical Perturbation Consensus Signatures
Set type: small molecule perturbation
Association: gene-small molecule associations by differential expression of gene following small molecule perturbation
Measurement: gene expression by L1000 assay

Increased expression (186):
RANBP3, RABGGTA, DNAJC11, ZBTB48, CHERP, LRRC47, POLD2, IL1RN, NUDCD3, MFN2, AP1G2, SLC22A17, FKBP4, NIT1, HIP1R, CAPN1, TCL6, ZBTB17, ARFGAP2, PARL, RPA2, NCF1C, ACP2, CHD8, TCL1B,
BIK, ZNF282, UBXN6, TSPAN9, MCM7, AARSD1, CCDC81, DRAP1, DCTN1, PRKCSH, HTT, RECQL5, AMPD2, KRT15, TBCD, PIK3CB, ZNF467, MAN2B1, SSH3, PLBD1, PATZ1, KIF5C, PPIE, MTG1, GNAZ,
HEXA, KIAA0930, IL4R, HACL2, CYB5R3, CLSTN1, RAB6B, KAT5, ZDHHC4, S100A8, DGS2, MEPCE, NADK, SETDB1, SFI1, LCN2, TRAPPC9, SIPA1, APBA2, BSCL2, TRAPPC6A, FGD1, UROD, B4GALT5, CSK,
CKMT2, PSMD13, CDC34, ZNF444, TNF, SLC37A1, SARS2, MYOM1, PHB2, NIPSNAP1, GPATCH1, TCF25, OGFOD2, ALOX12, COPZ1, CPSF4, RCC1L, CEP131, CCS, DNTTIP2, NSD1, FLII, RALY, EHD1, SIL1,
TMED3, INTS15, FBXO42, FURIN, POMZP3, PEX14, PPP1R7, C1orf159, VPS35L, EIF3B, MAEA, CGREF1, CENPT, SF3B2, BSN, TUBGCP2, INTS1, ARHGEF10L, PICK1, VARS1, ILF3, ERLIN1, FBL, ZDHHC18, C1orf216,
GALE, NAXD, AP3M2, A4GALT, NDUFV1, IFT122, SAMM50, ZNF629, ADCY8, BAZ1B, PPAN, GNB5, IL12RB2, MMP1, IQCE, INTS11, CYFIP2, PYCR1, DEAF1, SND1, SDC4, RNPEPL1, BRD9, BCL7A, S100A9,
GTPBP1, MAN1B1, NCAM1, WDR13, MMP9, NAP1L4, SIDT2, CLUH, GSS, DMTN, COXFA4L2, HDLBP, INTS5, TALDO1, MYG1, CCDC9, ZMIZ2, DGLUCY, CFAP410, GYG1, RANGAP1, SMARCA4, S100A12, BCORL1, GABBR1,
DDX56, TCEA2, VPS51, ARHGEF4, ZNF592, ZNF606, RBM42, TRIM68, SRRT, FAAH, RXRB

Decreased expression (203):
TSPAN3, MBTD1, DCHS1, OGT, NPR3, SSR1, VPS13A, IARS2, HNRNPK, DIS3, NOAZFP, SNX29P2, USP6NL, UBE2K, ZBTB1, COX7C, ID2, EML4, VPS53, SLC25A46, GHR, TMEM230, DEPDC1B, MINDY3, RPS6KA3,
ZNF550, ATP5F1C, PUM2, POLR2K, RNASEH1, NCBP1, UQCRQ, WDR48, TOX, CDC50A, CMKLR2, PSMD10, FER, CD164, TAF9, NSUN6, ZC3H15, DAD1, ACP1, MAPKAPK5-AS1, CLDND1, RAB1A, MRPL33, SAP30L, KLHL4,
ELOC, ABCD2, COX7B, DYNLT3, ZNF706, GSTA3, SCAI, SNX24, HGF, MRPL13, DMC1, NPY2R, HOXA4, SLC26A2, MATR3, IARS1, NDUFB6, PALMD, TSPAN6, CLIC4, SS18, CYP19A1, BCAT1, NUDT21, RBBP4,
FBXW2, SCN7A, EIF2S3, RIOX2, CEP295, SCIN, ATXN1, CDKL3, RXRG, NAA35, MRPL42, GDNF, LIMD1, CHMP5, KLHDC8A, ACKR2, ECHDC1, PSMD7, SDHB, NDUFAF7, CDC14A, ACLY, OAS3, CSRNP3, MEX3C,
SYNCRIP, RBM39, ITPRID2, PLS3, DLD, PAIP1, ACADM, JAKMIP2, ME2, RB1CC1, HPGD, CHD1, NAALADL1, SERPINA6, KMT5A, CDK2, MED6, ELOVL4, DCTN4, C1QBP, CMA1, RAPGEF5, TAF9B, KITLG, RPP40,
CHPT1, TUSC3, CANX, UQCRH, SF3B1, SGPP1, SCARB2, FH, CAPN7, GATC, TXN, MYH15, TRAF3IP3, EIF5, METAP2, UCK2, CALD1, ISCU, RPS27L, PDIA6, GPR20, BICD1, STT3A, RBM34, ANKRD40CL,
NAALAD2, SMAD9, CORO1C, GAP43, ATP6V1C1, OGG1, SDHD, RAP2C, ABHD17B, FANCL, APAF1, YME1L1, EEF1B2, PPP6C, ENY2, CTTN, FGF22, CHRNA6, VAMP7, RPL23AP32, LPAR4, CUL3, HDGFL3, NFYB, HAPLN1,
NDUFB3, CARMIL1, PRKRA, GHITM, AP1S2, HEXA-AS1, MDH1, MYCT1, CD34, RPRD1A, DHFR, DDC, UQCRC2, PEX3, MTARC2, CRYBG3, MEP1A, MRPS16, MEP1B, PEX13, TIGAR, SPRY4, QPCTL, ZBTB35, IL36G,
CDKN2A, SRSF1, FAS
